CPC011 PC3 24H-diphenoxylate-10.0
Homo sapiens, Enrichr library LINCS L1000 Chem Pert

Set type: genes differentially expressed after treatment with a drug or compound
Resource: https://clue.io/

Up-regulated or higher (51):
- XK (X-linked Kx blood group antigen, Kell and VPS13A binding protein)
- CASKIN2 (CASK interacting protein 2)
- BMP15 (bone morphogenetic protein 15)
- ERG28 (ergosterol biosynthesis 28 homolog)
- RETREG2 (reticulophagy regulator family member 2)
- DPT (dermatopontin)
- CREB3L1 (cAMP responsive element binding protein 3 like 1)
- ALDH3A2 (aldehyde dehydrogenase 3 family member A2)
- BDH2 (3-hydroxybutyrate dehydrogenase 2)
- ADSS2 (adenylosuccinate synthase 2)
- HLF (HLF transcription factor, PAR bZIP family member)
- ATF5 (activating transcription factor 5)
- CALM1 (calmodulin 1)
- SLC5A6 (solute carrier family 5 member 6)
- HNRNPH3 (heterogeneous nuclear ribonucleoprotein H3)
- CLN3 (CLN3 lysosomal/endosomal transmembrane protein, battenin)
- PRKCI (protein kinase C iota)
- CREB1 (cAMP responsive element binding protein 1)
- CASP1 (caspase 1)
- CILP (cartilage intermediate layer protein)
- AMOT (angiomotin)
- CCL17 (C-C motif chemokine ligand 17)
- TMEM97 (transmembrane protein 97)
- HTR5A (5-hydroxytryptamine receptor 5A)
- AP3D1 (adaptor related protein complex 3 subunit delta 1)
- ACAT2 (acetyl-CoA acetyltransferase 2)
- FDFT1 (farnesyl-diphosphate farnesyltransferase 1)
- AP1M2 (adaptor related protein complex 1 subunit mu 2)
- DR1 (down-regulator of transcription 1)
- CALHM2 (calcium homeostasis modulator family member 2)
- ATF4 (activating transcription factor 4)
- GRM4 (glutamate metabotropic receptor 4)
- ARRB2 (arrestin beta 2)
- COPS7B (COP9 signalosome subunit 7B)
- HEBP1 (heme binding protein 1)
- ITGAE (integrin subunit alpha E)
- PDHX (pyruvate dehydrogenase complex component X)
- CAPN10 (calpain 10)
- ADCK2 (aarF domain containing kinase 2)
- FNDC4 (fibronectin type III domain containing 4)
- BTD (biotinidase)
- ATXN10 (ataxin 10)
- HFE (homeostatic iron regulator)
- HLTF (helicase like transcription factor)
- ATF1 (activating transcription factor 1)
- DCAF11 (DDB1 and CUL4 associated factor 11)
- GAPDH (glyceraldehyde-3-phosphate dehydrogenase)
- CD200 (CD200 molecule)
- RAC2 (Rac family small GTPase 2)
- PSMG1 (proteasome assembly chaperone 1)
- CDC25B (cell division cycle 25B)

Down-regulated or lower (30):
APAF1 ATRX BABAM2 CALML5 CCKBR CHIC2 CNOT7 DAXX EIF2B3 G6PC2 GPER1 HNF4A HSPH1 LPGAT1 NR2E3 NUDT7 ODR4 OXCT1 P4HA2 PAGR1 PDE4DIP PVR STAT5B TBC1D1 ZNF787
ZNHIT3 ZSCAN12 ZSCAN16 ZYX ZZEF1
